GSE233679 14 V 8 NICOTINAMIDE HUMAN
Homo sapiens, Enrichr library RummaGEO DrugPerturbations 2025

Study: GSE233679
Set type: genes differentially expressed after treatment with a drug or compound
Resource: https://rummageo.com/

Up-regulated or higher (1642):
OCRL MXRA7 ZFHX4 PARVA LASP1 LPCAT2 ZNF692 CDH10 SGK1 CAP1 EXOC6B MTCL1 CLN8 EML4 RIC1 TBX18 PTPN11 RASSF8 JTB NFE2L2 USB1 DICER1 UROS ASAP1 REPS2
SEC61A1 ANXA8L1 CALD1 EDIL3 MAPKAP1 MORC3 EPHB6 ACER3 ANK3 SEL1L NOX4 F2RL1 PRB2 FGGY TBX20 JDP2 GPR87 PPP3CA CCDC68 RPL4 TRAPPC10 SORT1 SERTAD4 ARNT2 ADGRA2
PVR LITAF CLIC4 COL4A5 TBC1D2B PYGM TAF13 ATG13 SLC35B1 TRIM62 DOK1 TMX4 CTSZ TNFRSF10D RGS4 GPR150 TMEM178B TTC12 CORO2A PLEKHM3 FUCA1 DAAM1 PITX2 EDEM1 THOC3
SLC25A4 ZNF439 MYADM ENTPD7 SRSF6 LAMP2 MTX2 LPXN CNN1 COL16A1 ZDHHC9 IL1R1 PSMD1 DPYSL4 GOLGA8B ERCC6L2 COL5A1 ITGB1 GABPB2 CCNYL1 ADGRL1 ITGA11 NAV1 EIF4A2 NQO2
FYB1 XPNPEP3 TMT1A POLR1G ARHGEF10 ITPR2 ITGA2 AGTPBP1 HSBP1L1 TMEM237 HSPA13 GINS4 ABTB2 NCEH1 PIK3CB VMA21 CLPTM1L MYL6 C1orf198 SUSD6 BDNF STK39 MMP19 MOAP1 RCAN2
CHSY1 GAREM2 SEC11C LOC102724428 PRSS23 ATP13A3 IARS1 ZBED11 SLC38A3 RECK GPNMB GULP1 SLC7A6 MFAP2 AP1M2 NCSTN SLC2A1 NANOS1 PEG10 NRCAM PLXDC2 GBP1 MYOM2 POFUT2 SH2D4A
LRP10 MRS2 RBMS1 FNDC3B FICD FNBP1L SETD6 PIK3C2A ARHGAP23 TMEM50A TCF7L2 CTNNB1 GART ADAMTS6 CLN5 NPPB IGFBP3 NIT2 TBC1D19 GABBR2 WBP1L HSPA5 RRAS2 SYNGR1 VCAN
THBS2 FNBP1 ZC3H11B FAT1 MYPN ARHGAP1 DACT1 CYRIB TPBG CYB5R1 OSCAR KCNG2 RFLNA UGT2A1 TULP4 RMND5A ATP11B ADAMTS15 MTMR2 ADRA1B KPNA6 SLC12A2 OTX1 PDGFRA PANX2
DNAH8 VTI1B JPT2 AKAP5 EDA2R CHGB BICC1 KISS1 PPP1R3C MIGA1 FOXO3 REXO4 PCYOX1 CPEB4 SCN3A ACOX1 RRBP1 CLTCL1 PGRMC2 MAP1B ATP6V1D TM9SF3 APLP1 COPB2 MTHFD2
TCP11L1 ATP6V1A ART4 SLC22A31 RORA EXTL1 ZBTB16 COL8A1 COL4A3 GLRB TMEM45A NEK9 WDR26 MXD1 HOXC9 ATAD1 SVIP POMK CCL20 HMGB1 RNF121 CNTNAP3B EIF3J ULBP2 ARAP3
YTHDC2 FAM114A2 TES TNFRSF10B FBLIM1 ZC3H7A CFH TRIO UBASH3B SLC11A2 NFXL1 CXXC1 PTPN14 UGGT1 GCFC2 TIMM17A RPL27A HEPH CLTA ATG10 ZNF189 FBXL18 ATP10D MAPRE3 LARP4
GSTZ1 DDR1 BGN ISCA1 B3GALT2 SLC60A2 PAWR CMTM4 DNAJB4 AFG2A TMEM156 RIOK3 POLH GAL3ST3 CERCAM PLK2 SLC7A5 ENOSF1 TRAM2 EXOC8 SPANXN3 OLR1 TYMS TARS1 TMEM171
TM7SF3 DLG1 FHIP2B UBL4A YWHAZ HDAC8 IL1RAP ALAD PSMB2 AK4 DEGS1 CCND3 PHACTR2 POLR3A FRS2 MYH13 ADAMTSL5 UPF1 HIC1 NIPAL2 SLC26A2 PGK1 NUBPL FIBIN SERINC3
FSTL1 DLC1 OAT ALDH1A3 CARMIL1 HYOU1 ARSG AP1G2 ATP8B3 CYBRD1 EGF VDR SRSF8 TMEM168 CYP2C19 FMNL3 SERPINA5 ZXDB RPN1 POLR1E MFAP4 SLC71A2 STAMBP EFEMP1 PSTPIP2
TSPAN14 DDX56 BMS1 MGARP ANAPC16 FECH FLNC CCDC85A ZPLD1 CALU MICAL1 LFNG NSMF GOPC B3GALNT2 PTGIS NALCN ZNG1A SPATS2 LRRFIP1 MN1 TNS1 ARHGEF26 PNMA2 ARHGAP10
MTRR ZDHHC17 MYH1 RPL7 PSPH HHIP CSRNP1 SLC1A3 C3AR1 DENND6A PFKP TMPRSS4 FUT8 TOMM20 UGCG PKP2 THEM4 RAC2 EDN1 PRR15 MINDY2 C8orf33 AIFM2 FAT4 NXT2
HSP90B1 CAMK4 RUNX1 PER1 ZNF585B GATA6 FOXP4 YIPF5 NGLY1 TRPM4 AGPS SOX17 CYB5R2 NHLRC2 CD59 TLR4 PLPP5 SBDS ITIH3 POLR2J3 FKBP10 ORMDL2 SPTAN1 ZNF266 KRT81
CPA4 MAP6 SLC22A3 ALDH1A2 NF2 AHCY BHLHE40 SCAND3 COMT CDH2 ZNF597 PDE10A MESD CCDC190 KBTBD11 PLEC MAP3K7CL KLHL4 VDAC1 TMSB4X DIAPH1 KRT86 PCDH10 OVCH2 CMBL
CRLF1 SEZ6 RPLP0 PTGES2 SPAG1 SLC39A11 YARS1 LOC102724560 TMTC4 MAP1LC3B SLC30A9 RAB3GAP1 PSD3 G3BP2 TK2 CARD6 SNAPC1 DGKI A4GALT SLC22A5 SERINC5 SRGN FBN2 POSTN ACTR3
IFNGR2 ZNF121 COPB1 SRP72 PACSIN2 LTBP3 NBPF3 JADE2 PLXNA1 ADORA2B DOK7 PLEKHA2 TSPYL4 GALNT10 SPOCK1 SEPTIN2 ULK4 ERLIN1 GPR65 NPRL2 CAPRIN2 SLC7A2 B3GNT2 SPTBN1 UXS1
HSPB7 DDX10 PRNP VEPH1 VIL1 HIF3A ZNF106 TTLL12 TRMT10A SACK1G SLC35F3 ARHGEF18 TNFAIP6 OCIAD2 PDLIM7 EFEMP2 ERBB2 CRTAP SLC33A1 ACOX2 SLC39A14 TCAF1 OSBPL3 FBLN2 DIO2
TDG CCT3 FAM20B SLIT3 GSPT1 NOTCH2 GLIPR1 EFNA5 SLIT2 FAAP100 CNTN1 FERMT2 NRBP2 PJA1 EPPK1 GFUS CD58 SEMA4F ATXN1 RRN3 ADAMTS10 SGMS2 TANGO2 DSG2 CAPZA1
MYRF SLX9 ZNF79 ZMAT3 PRR5L TOB1 STMP1 PDE12 RIMS1 YIPF6 EXT2 PLSCR4 HHAT PCBD2 SOWAHC ARSK PSMD2 NLGN4X UNC13D VASN GSTM4 SCD5 TSC22D3 ASB1 VMP1
COL3A1 GLRX ADAMTSL3 ATP2A2 EEF1A1 PHLDB2 PAPPA2 APIP JADE1 FRMD6 TNK2 LRP12 ARMC8 SLC25A5 NEK6 LDHA ANXA10 SWAP70 ALDH1B1 P2RX5 DNASE2 PDPN MTDH GLIS2 KRABD1
KCNQ3 TUFT1 SELENOS ATP13A2 DNASE1L1 SLC4A2 SYNPO SLC25A3 IFNAR2 SLC7A1 MGAT4B POGLUT2 NRXN3 TRIM7 DCLK1 GBGT1 ERP44 POTEF EIF2AK3 TTYH2 TMEM151A FUT4 SNAP23 EVI5 CHPF2
CMKLR2 HSPB8 CDK17 FZD6 POMP LOXL3 ZNF577 OGFRL1 VSIR DNAJC3 IRX3 CDK14 GADD45A MFN1 SSR3 DNAJB9 CTSD GPX7 ARHGAP35 OSTC DUSP12 UBLCP1 FBXO9 AJUBA ARHGEF5
TPM1 RTL10 GLTP KRT18 EPRS1 PLA2G15 FGF13 PLAGL1 PTGFRN AMIGO2 AGFG1 ACTBL2 EML2 SRP54 PCNX4 FURIN ARHGAP29 SFRP4 PHLDA3 ADAMTS1 CIAPIN1 PPP1R13L IRAK3 GDF6 SDHC
PRICKLE2 GSTM1 MOGAT1 F2RL2 SERP1 DTNB P4HA1 OBSL1 CPT1A KTN1 RAB33B MAP1LC3A NBPF10 RESF1 SEL1L3 CCN2 FAM120B NDUFA2 P2RX1 MATN2 VWA8 SPECC1 CEMIP LARGE1 DDX18
CXADR PLS3 ASPN SEC14L2 STXBP2 IKZF2 SERBP1 CDH11 CABLES1 PRICKLE1 DKK1 PLXNB2 LMO7 RPS3A EIF2AK1 SYT14 EFNB1 MAP2K1 AAMDC PHGDH RAB21 ST3GAL5 ERCC6 CORIN CCDC47
COL4A2 TIPE3 TIPARP DEMA1 GNB5 YWHAG PHF10 EPS8 SULF1 DSC3 LAMA4 LRP5 SALL3 PHKB CARD11 MEDAG CAPZB IMPA1 SLC16A1 MTMR6 CYP26B1 ASPHD1 AKT3 PACS1 HS6ST1
ALCAM STK26 PLXND1 DPP9 LANCL2 EPS8L2 COL8A2 PPHLN1 CCT8 NT5DC1 RGPD1 NCR3LG1 YBEY AFAP1 PER2 EML3 ANXA5 ANXA7 NUAK1 WDR41 KIF26B OVCH1 LMOD1 LANCL1 SNX4
THSD4 P4HB ATRN LIPH EEF2 VANGL2 MEF2A SLC6A9 PNKD ANXA4 SKIC3 PALLD SEC14L1 NNMT SLC46A3 CMTM3 PRUNE2 ERI1 CASTOR2 CECR2 OXA1L COL4A1 MARCHF4 CHST3 TNFRSF12A
ZNF302 SNX6 PLSCR3 TRIM44 FAM3C ULK2 STAT3 ITGB3 RNF150 GGT5 MLLT11 GAS6 ARAP2 ALG8 OGFOD1 SLTM SRBD1 PJA2 FOXC1 ARPC4-TTLL3 DDIT4 ZNF528 MYO15B MOK SIRPA
PLPP6 FAIM ANXA1 TANGO6 SEPTIN6 SEC22B MFAP5 TSPAN8 UNC5B TP53 SH3PXD2A OXCT1 CLDN14 ITGAV PABPC4 SMARCA2 ATF6 CPPED1 PXMP2 GPRC5A TANC2 CALR PCK2 TM6SF1 MYH2
RNF41 PEA15 SLC44A1 CSDE1 IKBIP EBF3 PLAT KBTBD8 SERPINE2 SRPRB CDKN2B WWC2 GOLIM4 GAREM1 NT5DC2 SELPLG RFTN1 APMAP AGPAT2 EPB41L1 MAPRE2 WDR20 UNC13B SERPINF1 BASP1
TAGLN2 MBLAC2 CERS6 GGACT ACTA2 MCFD2 AGL TSPAN3 CFAP251 SIRAL2 ANKRD50 IGF1R TMEM178A MPHOSPH8 PAPSS1 EIF3E SMAD2 RND3 RHPN2 FPR3 RDH10 TTC7A OPHN1 CD200 GRIK5
ZNF850 OSTM1 ERMP1 ADAM9 MEST MEGF6 GJC2 MYH8 NXF3 SYT15B TAS2R31 ADARB1 PON2 SUSD1 SVEP1 NUP62CL GSTT2B CCDC80 ETF1 MYL9 PI15 NPIPA8 ACTN1 RPS6KA2 ALDH18A1
PDLIM3 PROSER2 FBXL13 ZBTB38 ASCC3 P3H4 GRAMD2B MICB CNTNAP3 GJA5 SUGCT EMB PMEPA1 SLC3A2 STK24 FBLN5 ZNF778 SPEG CTPS1 WSB2 GALNT2 IGFBP7 AREL1 CACNA2D1 RHBDF2
WNK4 PYCR1 CA12 PGM3 AEBP1 DAPK1 EIF2A SACM1L MAN2A1 NACC2 MARCHF10 STC2 SLC22A23 SMAD7 CHST10 FILIP1L NPTX2 PNMA8C ASL SGPL1 CDX1 GFI1 CACNA1H PDLIM5 RPS27A
CCDC8 PAPPA ARRDC4 MDFI ZFAND2A SYCP2 ECHDC1 ITGB5 MBOAT2 CYP2S1 SLC25A37 PEX3 SACK1H CD274 CAPZA2 ISOC1 SP140L FAM177A1 KCTD16 SPACA7 EIF4B GUCY1A2 GATA4 FHL2 BET1
NR3C1 ASNS TIGAR FOXG1 NTM STK38L TEX2 LGMN EPHA3 ZBTB24 SLC12A4 COPG2 ANKLE2 KLHL28 SLC25A21 UAP1 PDE4DIP YWHAB ERLEC1 PICALM EMC1 HHIPL1 BNC1 DCBLD1 GPHN
COBLL1 PDLIM2 NOMO3 GTF2H5 SOWAHD SPACA6 TFRC TAC4 ANGPTL4 NEBL ETFA SLC20A2 LGR4 FASN RRP1B ANTXR1 RPS20 GHITM ZNF41 ITGB8 MORF4L2 TAGLN ST18 NAP1L3 ADCY8
TAB2 FOXS1 PALS1 SLC67A2 ZNF703 HPS5 PSMG1 ALDH5A1 ENOX1 ETNK2 ZYX CPNE7 GUK1 DHX34 ZNF699 IFTAP PDXK NAP1L1 EHHADH DIP2B RHOBTB3 TSPAN31 NOP58 BPGM ADAM10
PXDC1 BOK DOCK5 RGS11 MFAP3L NPTXR PINK1 STXBP6 SLC19A2 SARS1 GLIPR2 PMVK ST6GAL2 PRDX5 EEF1A2 ACTR10 TYRO3 EPB41L2 SEZ6L2 TOR1AIP2 SH3RF2 RPL22 DIXDC1 NAAA PDIA3
LPGAT1 COPS7A PRMT3 ZNF30 NCOA4 TRPC4 IRS2 ITGAE HOXD8 GJA1 CDC42SE1 TPM2 COL5A2 COLGALT1 ST20-MTHFS PYROXD2 ATP2A3 ARHGAP9 PKN1 ABAT SRFBP1 TENM2 RETSAT NKAIN2 COXFA4
CCDC50 NCAM2 TTC19 DRP2 GRIA3 NBR1 LETM2 SRPX2 VOPP1 GXYLT2 MMP2 ITM2A ZNF641 APEH TRPM7 AGPAT3 FAH GADD45B SEMA3C HOXD4 CROCC SEC31A CRIM1 TCEAL4 ECHDC2
LOX FLNA BAIAP2L1 CSGALNACT2 FKBP5 GCNT1 GP5 RBM3 UQCRFS1 FKBP11 ADAM12 KCTD20 ARF4 SIM2 IMPDH1 FERRY3 ZNF433 PTTG1IP RAB3IP CENPN STX11 GRSF1 MFAP3 RPS8 STT3B
SNX24 C5orf63 PCDHB11 CFLAR PLK3 DIS3L GARS1 ACO1 C6orf120 LNPEP PLP1 MRPL52 TXNRD1 MICAL2 RNF4 AMZ1 TMED10 GLG1 HSPD1 TMEM44 PLIN4 ANXA6 ERAP2 PAFAH1B1 NFIA
DLST ABI3BP PCDH9 RPSA2 RPL22L1 ADGRL4 AMZ2 EGFLAM PLS1 EHBP1L1 HAPLN1 TGFB1 ACADVL NARS1 CRYZ BLTP3A MTHFD1L BICDL2 BRF2 SSR1 SS18 ZNF814 IQGAP1 PTGS2 NR2F1
ZNF334 AK1 SLC16A9 SELENOF PAPSS2 TMEM165 PRELID3B AP1S3 GPRC5B TFPI2 ADM2 SH3D19 NFIB NIFK BRI3BP PPP1R14A DOK4 ZYG11A ITSN1 TOM1L1 CLCC1 MRC2 DNAJC6 MCMBP NHSL1
ABCA8 TGFB2 SLC25A15 INSYN1 IDS KRT17 CYCS YES1 FTH1 ZC3H8 OXTR ADGRE5 PRRG1 COPS8 COCH MYH4 PIEZO2 SKIL RAB22A MGMT CDKN2A TGFBI NOP53 CEMIP2 PYROXD1
PCYT1A VASP SSC5D SNX7 KCNK6 BZW1 MAP4K3 TMED4 PTPN1 ZNF558 GPN3 NCOR2 SMURF1 CLIC3 TIAM2 NIPAL1 DIAPH3 SOX4 SELENOT CDH6 HEG1 GPC4 NANS B4GALT1 DMD
PIP4K2C KLF5 TRIM58 TNIK PWWP2A GALC PTX3 SRD5A1 HRCT1 TBC1D12 ZNF497 RNF6 DPYSL3 DPP4 SEC11A GABRE ADIPOR1 KCTD14 ELOVL5 TSPAN13 CMC2 VIPR1 PSAT1 RAB18 FAM234A
TPM4 MAP2K4 IKBKE ITGA4 MSRB3 EIF4EBP2 DSE SIPA1L1 GSTP1 LYPD1 SMYD2 TG FSTL3 FN1 CSRP1 SULT1E1 GFM2 NSG1 PCDHGB4 RNASEL C1GALT1C1 BORCS5 MICAL3 PCGF5 PLA2G4A
COL1A1 BLOC1S2 RSPRY1 DESI2 MRTFA CRY1 LRRC15 FBXL6 HIGD1A IRGQ IFFO2 ATP2C1 CCNA1 CACNG6 ITPR1 FOXC2 IDE CELSR1 FAM120A VANGL1 VEZT GLS2 CCPG1 KCNT2 C5orf46
PRKCD SHISA7 CACNG8 VPS36 PHTF2 UCK2 HOMER2 HGH1 HIVEP1 SPINT2 ADTRP LATS2 IGF2 FLNB PATJ CRACR2A RPL9 SETD7 ABCB6 NOTCH2NLB ZNF185 RBMS3 DCTN5 IL1A EIF2S2
IARS2 DVL3 SULT1A1 GDI2 RASA2 COL1A2 GAB3 ERRFI1 RAB11FIP1 MOSPD2 ANKRD1 SERAC1 POFUT1 TUBA1C DPH3 SHOX2 HERPUD1 IL1B CYP4V2 TNFSF12-TNFSF13 CARS2 HIF1AN SPDL1 RARRES1 SPHK1
SYVN1 JAG1 ALDH1L2 KRT7 PLP2 METTL2B ARMC9 LARS1 ENC1 ADCY7 PSMD11 CACNG7 MCC SUMF1 SULT1B1 MYO1E RAPH1 TBC1D3E IDH3A EPDR1 ADAM19 ASAP2 RASSF1 FBXO32 RNASET2
NEGR1 RABGGTB CANX TGOLN2 LRRC59 BHLHE41 PGM2 FEM1B NYNRIN DHRS3 TIAM1 PDGFC KIT KSR1 NT5C1B-RDH14 MAOA DCAF6 ABHD4 KDM1B PCED1B TMTC1 WDR1 ACSL1 MT1X ANGPT1
HAND2 RPL5 EIF2AK4 LIMS1 BHLHA15 NEMP2 SYNPO2 C1D POLR3G PLEK2 GFPT1 SLC1A5 TSPYL1 MMP14 EZR ARHGEF3 NIPA1 GPR158 GRIN2D RPL7L1 ANKRD42 SHTN1 LAMC2 RARA CLMN
PTPRK SLC16A3 XXYLT1 OSGIN2 TMEM164 GATA3 CACNA1C FDXR DNAJC10 HACE1 TMED3 COL4A4 IPO5 PLEKHG3 ERLIN2 ZNF175 PTPRU SMIM29 BMPR1A XBP1 FAM217B VSTM2L BCHE TMEM87B IFRD1
REXO2 PSD4 ZNF773 DDAH1 FAM241B SERPINA3 CLDN1 MAML2 ERO1A BEX2 TMED2 LEPROT SLC25A39 ANKRD44 ZNF586 PEX19 SLC38A1 APOBEC3A_B TGM2 FZD8 ARHGDIB GLMN XPOT LIMA1 PGM2L1
SUN2 PRAG1 CDK6 PTGS1 MPZ FOXN3 PTPDC1 ATP6V1G1 CITED4 LMCD1 CREG1 PLOD2 MPZL1 NEK7 FGD4 PLPP4 CCDC127 BTBD10 IGSF3 CNN2 MOGAT2 SNAI1 MYL12A WNT2B SHC3
GPAT2 SCG2 CLSTN2 ERBB4 PYGL SNED1 MXD4 KIF21A NOLC1 LAMA2 NEDD9 MSN STOML1 UBE2H SWI5 CYRIA PIGN TMEM167A THBS1 SLC9D1 SPART RAB30 KCTD11 PTPRJ CDK2AP2
UNC5C NPIPB15 TFEB ENAH METTL21A EEF1AKMT3 PLAAT3 LMTK2 RAD23B AMER2 SCAMP5 SEMA3D ADI1 ABCE1 MYL12B TNFRSF11B LRP6 MYH10 ACTG1 TMED7 APBB2 P4HA3 FBN1 UBE3C SNX5
LACTB TAX1BP1 NCKAP1 TAX1BP3 NECAB3 APCDD1L DTD2 RTCA UBXN2B SPARC LUZP1 SLFNL1 SMC6 AOPEP ZNF772 KRT8 LRRC38

Down-regulated or lower (641):
LMO2, HILPDA, LRRC37A3, NAMPT, SEMA3A, LGALS3BP, PRR29, STARD8, DDX60, MFNG, KIF21B, NHERF2, PTPRE, PLEKHG4, FOLH1, C11orf68, BAHCC1, GBX2, RASIP1, ZSWIM9, CHST2, IFIH1, COL6A1, SAMD5, FRY,
ENPP1, BCL3, TBX2, HOXB3, PLPP3, LCP2, FGFR1, NFKBIA, EYA4, YWHAQ, SLC18B1, SIPA1L2, JAG2, GIMAP4, XAF1, OAF, ELFN2, MMRN1, USP18, HOXA9, FOXF1, PPY, PIK3C2B, SPOCD1, PATZ1,
MTSS1, CETN2, TMC6, SPNS2, RFX8, MFGE8, SNAI2, CMTR1, LAMB3, CD2BP2, TBC1D8, INPP5D, VWF, POLA2, BACE2, PIR, PLPPR1, APBA2, DRD1, GPIHBP1, ACD, HTRA3, USP13, LMBR1, RHOB,
SOX7, ROBO4, CDCP1, DENND3, LRRC17, ADGRF5, SV2A, BMF, RALB, STC1, JAK1, GLUL, NACAD, MEIS1, PAMR1, SSBP3, NDNF, C1orf115, RALGAPA2, TACC2, FOXK1, MZT2A, KCNH8, TSPAN18, DHCR24,
CSF2RB, C1QTNF6, PLD2, TM4SF18, PCDH7, OAS3, POU2F2, TNFRSF1B, RNASE1, COL12A1, ITGA6, COLEC12, SASH1, PLEKHG1, HLA-E, CMIP, APOL6, NT5E, APOL1, TSPAN15, ITGA5, CLMP, SDC1, PRKCSH, SEC14L2,
KLHL3, ZNF521, PIM3, CTNNAL1, ATP2B4, CPXM1, UACA, TIE1, NHSL2, ADPRHL1, ARHGAP17, MAP3K5, MERTK, ID1, LDB2, STAB1, THSD7A, HOXB5, SEC14L3, GPSM1, HIP1, SYT1, MAPK8IP1, CLEC1B, HOXB6,
HMOX1, FAM13A, PFKFB4, SHROOM4, PLAU, DAB2IP, CLSTN3, DNPEP, SOX18, GMPR, VAT1L, GNA14, PLIN2, FCHSD2, CAV1, UNC5D, CPNE1, SFRP1, NPBWR1, CAMKK2, RELN, DIPK1B, PTGER2, SIX1, STMN1,
TOP1, IRF9, RAB13, CLEC3B, BAALC, PCOLCE, NPPC, FRMD4B, LXN, CD40, SCHIP1, PCDHGC3, H1-0, AGPAT4, GBP2, HEY1, IFI16, PHC2, IFI27, EGFL7, KDR, SMAD1, GRK5, UBA7, PITPNC1,
PDE4B, APBA1, SGCZ, ABCC1, PRKAR2B, DGLUCY, SEMA3G, MXRA8, CDH13, TMEM132A, CD9, CASP4, CAVIN3, THBD, ARHGEF17, PCDH12, LAPTM5, RAVER2, CCND2, ANGPT2, TNFRSF19, ARL4D, SYTL2, C12orf75, AK5,
CARD8, SOX11, NRG1, PDE2A, CLIP2, TM4SF1, CLDN5, JAM2, NPR1, FLG, EPHB4, RALGDS, NOTCH4, FLT4, SMOC1, GIMAP7, MYL6B, PDZD2, FOXL1, CA8, ALDH7A1, ACE, EFS, CADM2, RASGRF2,
GPM6B, ST6GALNAC3, IFI44, EXOC6, CCDC71L, RASL12, PARP14, ETV1, SCARF1, APLN, SCARA3, PYGB, MMP12, CNOT12, DTX3L, GPC1, CCDC57, GIMAP1-GIMAP5, INKA2, CLDN7, TMEM132B, COL15A1, ID3, RAI14, TJP2,
SPATA13, HERC6, RAPGEF3, MSANTD3, SOCS2, FDFT1, HMGCS1, PRSS12, EXOC3L1, TSPYL5, TTLL11, CHST1, TRIM25, PRXL2A, MXRA5, LAMA4, PPM1F, LAP3, FZD7, TRIM3, CD82, DPF3, LCK, KCNU1, LY6E,
TSTD1, LYL1, NOTCH3, CYTL1, SH3BP2, FAM124B, METAP1, TMEM273, RNF182, HPCAL1, NANOS3, RGS5, CCRL2, FBP1, PDE7A, ABCG2, RELL1, JAKMIP2, STEAP1, CHRM2, GJD3, SOCS3, RHPN1, ANGPTL2, PDGFB,
ESAM, CRACD, SHISA3, PTP4A3, RASSF2, CA4, S1PR4, SPNS1, ADGRG1, NNAT, ERAP1, PRSS8, DCHS1, BUB1, KIAA0040, MMRN2, FST, CALCRL, NUCB1, FLT1, AHRR, SLITRK5, SLITRK4, ABCC9, HOXB4,
CYP27A1, ICAM2, SHE, RNF144B, CASP10, MCTP1, DYSF, CACHD1, TRPM2, DHDDS, SEMA6B, PTN, KCNMA1, VPS37B, SAMHD1, FASN, PKHD1L1, NOTCH1, SH3BP5, LPAR1, S1PR1, HAS2, SRGAP2, CAVIN2, EML1,
ESM1, JCAD, BMX, B2M, TNFRSF10C, ITPRIPL1, FMOD, RUNX3, APPL2, MTSS2, SKAP2, FGD5, EFNA1, SNRPA1, SETBP1, CD34, UBE2L6, GMFG, NRROS, DIPK2B, RAMP2, DEPP1, FMN2, ARRB1, HLA-A,
LZTS2, SLC6A15, TRERF1, TIMP3, GIMAP8, SLC27A1, ADAMTS2, HELZ2, SULF2, COL18A1, CSPG4, COL27A1, CDH5, TMEM35A, SH2B3, NOVA2, DKK3, MYO1D, RNF114, GALNT6, MCAM, SCUBE3, IFIT3, FAM20C, CCDC3,
PECAM1, CTTNBP2, RGS3, HDAC1, IL7R, RGMB, PAX9, MALL, ANKRD33B, VWCE, HID1, WLS, SSBP2, SDC2, ITGA10, TBX5, ARFGEF3, HTRA1, LAYN, MDK, NEURL1B, INTS8, LRRC32, CD93, TRNP1,
FOXP1, ADAR, CLU, SERPINB9, COL6A2, MAP4K4, DOT1L, ORAI2, DBNDD2, CTU2, LRATD1, AFF3, EDNRA, FAM107B, RASGRP3, LPAR6, PCDH1, DNAAF3, PALD1, SEMA3F, RCN1, NAB2, FAM180A, RCAN1, TMCC3,
CST1, GNG2, EHD2, AFAP1L1, FADS2, PDPR, PLPPR4, KALRN, TESK2, MYD88, PCDH18, LZTS1, TMEM158, ISG15, A2M, RNF213, PTOV1, ABI3, EGFR, ABLIM3, HECW2, ZNF804A, TIPE1, HLA-C, REC8,
TTYH3, PAFAH1B3, CRISPLD2, INHBA, GFPT2, PDGFRB, SYNRG, FAM78A, SPATS2L, HDAC5, MYO10, DIRAS3, STING1, KITLG, BCAM, HS3ST3A1, FABP5, SPRY4, TRIB1, SNN, IL15RA, ATP2B1, TAPBP, PALMD, VASH1,
CITED2, ADAMTS9, IL32, MYLK, ERG, SERPINB6, SHANK3, NPFFR2, ADAMTSL1, MPZL2, RHOJ, COL5A3, DOCK9, TNNC1, LGALS9, CYYR1, BCL6B, IRF1, RAPGEF5, SH2D3C, TECPR1, FMNL3, SPON2, ADAMTS4, ALDH1A1,
CCL14, SYNE3, CLDN11, NRK, DUSP4, XRRA1, LTBP1, SVIL, FZD1, ARMCX1, SYNJ2, ELOVL6, GIMAP6, WDR91, NPRL3, DDO, FMN1, NEO1, DUSP5, IGFBP6, IGFBP2, MAML3, ADGRL2, RAPGEF1, N4BP3,
TBXAS1, MARCKSL1, PREX1, PCDHGA5, SLC12A6, EPHA4, CEP250, CORO2B, PLEKHG4B, SCN8A, ZMYND8, PPARG, GMNN, SLC4A8, CD44, EOLA2, SERPINB7, TRIOBP, DLL4, CARD16, TNFSF18, EVA1A, MEX3A, ACVRL1, LYVE1,
ICA1, CDCA5, MTUS1, FOXD1, PGF, PSMB9, CYB561, NUAK2, SPRY2, SPTBN5, HLA-B, MGLL, MBOAT7, ILRUN, COL7A1, PCDHGA10, PLEKHO1, GSDMD, TMEFF2, GBP4, RAB3B, TRHDE, ASRGL1, MUSK, CLEC14A,
PRKCH, SH3RF3, SPINK5, SOX9, EMP1, ITPR3, PGAP4, GLI3, NTSR1, HOXA6, RBFOX2, XYLT1, PEX6, CTSS, PPP1R16B, ADA2
